Organism: Homo sapiens
Source: Harmonizome dataset LINCS L1000 CMAP Chemical Perturbation Consensus Signatures
Set type: small molecule perturbation
Association: gene-small molecule associations by differential expression of gene following small molecule perturbation
Measurement: gene expression by L1000 assay

Increased expression (210):
UNC45A, TIGAR, WBP4, ERC2, EIF2S1, CACNA1D, DMAC2L, NUDT9, SPR, NOL8, SLC17A6, MRPS11, SOBP, FCF1, EIF3J, IVD, FAM13B, MRPL57, GAS2, MRPL46, CD80, EFCAB11, ZNF493, ZNF536, TMA7,
COQ2, OIP5, RNASEH1, ZBTB25, ZNF551, SLC4A8, PCDH8, PSMD7, MTR, ZC3H7A, CCDC91, SFMBT1, RXYLT1, ERH, STARD13, R3HDM2, VENTX, MTCL2, NPM1, NDUFAF4, FTO, RPL15, HELLS, KIF23, ZNF706,
PDHX, TMPRSS5, TBR1, NAP1L1, EXOG, CKAP2, TRMO, EXOSC8, PRKAR2A, FANCI, GPLD1, TMBIM4, SPINT3, FDXR, SNHG20, AP4S1, HTR3A, RAB21, NFIB, PDS5B, CRYBG3, PARPBP, SKIC8, NUBPL, AKT1,
APBB3, PDZD2, VWA8, ELOVL2, ZNF804A, CEP63, THOC7, COX5A, RB1, PTCH1, VDAC1, RPP14, MTIF2, UGP2, SERPINA1, ZFHX4, NR2F2, NRL, ZNF770, COX6C, LAMA2, MRPS31, DLD, MRPL16, BORA,
CDH12, OR3A3, PUDP, NR6A1, ASMTL-AS1, AVPI1, MRPL19, TRAIP, RPGRIP1, PFDN4, CIAPIN1, LYRM2, EXOSC2, IER3IP1, ALLC, LIMK2, H2AZ2, PON2, PKIA, CASZ1, KCNK13, MAML3, NRXN1, BBIP1, TSPAN6,
ZNF350, GPALPP1, CNTN6, CCNC, PILRA, TIAM2, ATF1, MRPL33, MAGI1, ZNF696, BRCA1, MRPL13, FKTN, SLC44A1, TIMM8B, DEPDC1B, RPL26, WARS2, GPR39, NDUFB2-AS1, SCN7A, ADAMTS5, SUCLG2, CDH18, TREX2,
KLHL4, THUMPD2, KIF5B, HIGD1A, SLC6A14, PLGRKT, ATP5PD, NT5C3A, ATP11A, TIPIN, POLR2K, PBK, ALG5, RTF1, CDKN3, LILRA1, NDUFB1, OAS3, DNAJB12, MAP2, TRIM5, NSA2, LSM6, ADGRE1, NSUN6,
ATG3, KIF15, TRIM9, DENND5B, MAGEA12, MAGEA4, PEX5L, SLC35F6, ZC2HC1A, HNF4A, DNAJC15, ABHD11, PFAS, SSBP1, RFC3, RPS17, ATP5MC3, GEMIN6, FBXL8, ONECUT1, NECTIN3, LARGE1, RABEPK, NAA16, LEP,
CHRNA6, SMC1A, LGI1, ATP10B, KPNB1, RPS26, SCAF11, COX7B, MAGEA1, HOXA10

Decreased expression (172):
B4GALT3 STIM1 DRAP1 CCND3 APP SERPINE2 ARL2 BCL7B VEGFC ADD2 USP21 PRCP GTF2E2 ALDH9A1 KDSR CLTA FYN TPST2 GAL NBAS DCTN5 EFHD1 CISD1 PPP2CB PLA2G15
CSF1 SART1 SUN2 UBE2L6 CTSB DPF2 MSN RAP1GAP BLTP1 S100A6 TBC1D1 ARMCX2 UBE2C TNKS SKIC2 C11orf24 SETX BSCL2 PPIE COL6A1 THRA SMPD1 DOK2 COX8A SF3B2
LARP6 TNFSF13 HLX AQP1 PICALM PTK2B PLOD1 PRAF2 TFIP11 KIAA0930 ANKRD13C-DT ESYT1 ATP2C1 KPNA6 GCNT2 RTN3 EIF4G1 KCNG1 ATP6V0A1 CRYM ARMCX1 PHGDH HLA-B KIT RUBCN
EHD1 CHMP7 PRPF3 PCOLCE DNPH1 VPS35L ARHGEF2 BNIP3 MLF1 FAM117A GLG1 NUDCD3 OTUB1 POLD2 MIER2 RAB27A RNF24 TCN2 TOMM34 CUL7 SELPLG GALNT11 HLA-C EIF2AK2 AHDC1
LEPR MEN1 TNC SYNE1 PRSS8 SRF SF3B4 PRUNE1 ITGAL DEPP1 ERMP1 PPME1 RBM4B HK1 DRC11 CRMP1 SMARCA1 PLCD1 ATP13A3 ATP2B4 VAMP3 PRKCSH ZSCAN18 RERE PROM1
TRIP12 CETP VPS41 RNF40 ARFGAP2 DGS2 RCAN1 SFI1 REN EYA1 STXBP1 TATDN2 MEA1 TOMM70 DHX8 MKLN1 APLP2 YKT6 GPX7 GRHPR ERLIN1 ARCN1 CLSTN1 RAC1 CLK3
C1QTNF1 RGS16 LIMS2 IFT122 NT5E FNBP1L TMBIM6 S100A8 UBE2L3 ACTR1A NOD1 JAK1 FGD1 H2BC21 BCL2 HPS4 USP24 ARHGAP17 GLOD4 NAV2 SIPA1 PEX6

Gene set: BRD-K09767767
